Organism: Homo sapiens
Source: Enrichr library LINCS L1000 Chem Pert Consensus Sigs
Set type: genes differentially expressed after treatment with a drug or compound
Resource: https://maayanlab.cloud/sigcom-lincs/#/Download

Up-regulated or higher (246):
NAV2, PFN2, ANXA6, CXCL3, ASRGL1, ASCL1, MID1, SLC2A3, LGALS3BP, UBE2D3, PTGER2, GSTM3, DGLUCY, MAF, PCNA, XRCC5, CDKN2C, CCNB2, MRPL57, NKX2-1, USP9Y, ARG2, GIMAP4, BPHL, RRM2,
CD200, SAMSN1, MMP12, SLC37A4, PPT1, GSE1, FZD5, FERMT1, TOX3, HNRNPD, SCML1, NTAN1, ZFYVE16, FGL2, BUB1, PLP1, DMTF1, ASPM, NUDT15, HNRNPH3, IVNS1ABP, SELENOW, KRT8, PASK, FCN1,
UBQLN2, BANF1, DPYD, ACTG2, ERAP2, PPP1R14B, COBLL1, SLC39A8, CHN1, PUM2, HPRT1, CYCS, FAM13A, KDM5D, AMIGO2, NEDD4L, HBB, TBL1XR1, CPE, IFIT1, SLC25A13, MYCN, ZNF586, CERK, EPCAM,
RRAGD, JAM3, EVI2A, PPP2R3C, ZNF721, HMGB3, WDR26, BIRC3, CDC42EP3, PRR11, BARD1, PHIP, ATRAID, ITGA6, PTGS2, PTBP2, CD96, GIMAP6, FANCI, ENOPH1, ITM2A, CEBPZ, CDC25B, FANCL, PLPP1,
TBXA2R, AKT3, PON3, CKB, MNDA, NUP85, GREB1, POLG2, IRS1, NDC80, MSH2, HJURP, ST3GAL5, PAH, COLEC11, REXO5, TACC3, MAP4K3, GRB14, TFF1, EPB41L2, CALD1, DLK1, ZBTB10, MTHFD1,
RRS1, TARDBP, CTSS, GAS2, HHEX, STAT1, DMD, EIF1AY, UCP2, ADGRG6, HMGCS2, DIAPH2, QPCT, PLK1, PPOX, PHF10, ZWINT, ACSM3, NFKBIB, PUF60, CETN3, CALB1, FCGBP, HSD11B2, ACKR3,
SPINK1, CXCL9, CDKN1B, PPARG, ANAPC15, DMXL2, CTSH, ADIRF, CROT, ISG15, MX2, RB1, SERPINA1, PTGER4, ALDH1A1, TIA1, CNN1, TSPAN12, CCNE2, RBBP4, PAAF1, PDE4D, IPCEF1, PSCA, MAP3K5,
CDH16, HPGD, CCT6A, RFC5, BHMT, ALCAM, AURKA, ISOC1, CYP4B1, TRMT112, PTCH1, DUSP6, CPS1, SLC14A1, PCP4, WFDC1, ITGB1BP1, UGT2B17, RBMX, TFF3, SKAP2, KIF2C, PRPF4, NR3C1, ERI2,
IGFBP5, PEG10, ATP6V1B1, SORL1, PARM1, NCAPG, TCIM, TRMT13, RPS4Y1, EGF, FABP1, CCR2, KYNU, AHCY, GINS1, LPAR6, GPX2, GRAMD1C, NID1, TGFBR2, NSL1, BCL2A1, GINS2, KCNJ15, ASB9,
NGRN, NPIPB3, ADI1, VAMP8, EIF5, PAN2, CXCL11, TSPAN8, MAL, ATP6V1D, NR4A2, CXCL10, MATN2, DDX17, PDGFD, PPP3CA, CRABP1, APOBEC3G, GBP1, SLBP, ST3GAL6

Down-regulated or lower (247):
AAMDC ABHD4 ACSL3 ACSS3 ADAMTS5 AGT AHCYL2 AKAP8L ALDH1A3 ANG ANKRD10 APLNR ARHGAP44 ASAP3 ASPN ASS1 B4GALT5 BGN BLVRB BRD4 C1R C1S C3 CA12 CCN2
CD177 CD209 CD52 CDH6 CDKN1A CEACAM6 CEACAM7 CEMIP CFB CFI CH25H CHI3L1 CHI3L2 CILP CLCA2 CLDN10 CLIC5 CLTB COG2 COMP COQ8A CP CPB1 CRABP2 CRYAB
CTSK CXCL14 CYB561 CYP1B1 DAB2 DDIT3 DDIT4 DHCR24 DHCR7 DNAJB9 DOK5 DPP6 DRC9 DSG3 ECM1 EFNB2 EIF1B ELN EMP1 ENPP4 F3 FABP7 FAM110B FAP FBLN5
FGFBP1 FKBP11 FOXC1 FSD1 FSTL1 GABRP GAL GAS1 GFPT2 GNAS GNG12 GOLM1 GPATCH8 GPRC5A GPX3 GRIA2 GRN GSTA4 GSTP1 HERPUD1 HLA-B HMGCS1 HMOX1 HS3ST2 IDI1
IFI27 IFITM1 IFITM2 IFITM3 IL17RB ITGBL1 JAG1 JUND KCND3 KIF5B KLK10 KLK5 KLK6 KRT14 KRT16 KRT17 KRT19 KRT5 KRT6A KRT6B LAMP5 LCN2 LIMA1 LOX LRP1
LRRC15 LTF LY6D LY86 LYPD3 MAGED1 MAOB MCOLN1 ME1 MFAP2 MFAP5 MMP7 MOCOS MOXD1 MRC2 MS4A1 MSMO1 MTA1 MTMR11 MTRR MUC5B NAT1 NCKAP1 NDRG2 NELL2
NFATC3 NKX3-1 NMU NNMT OAT OSBPL10 OSMR P3H2 PAK1 PDE4A PDK2 PDZK1IP1 PI3 PLTP PMP22 PNKP PNMA2 PPL PRDX2 PRKAR2B PRSS8 PSD3 PTGIS PTN PTX3
PXDN PXMP2 RARRES1 RBP1 RETREG1 RUNX3 S100A14 S100A2 S100A7 S100A8 S100A9 SCARB1 SCD SCEL SEL1L3 SELENOP SERPINA3 SERPINB3 SERPINB5 SERPINB7 SERPINE2 SERPING1 SHB SIAH2 SLC16A1
SLC1A1 SLC1A3 SLC22A5 SLC26A2 SLC35G2 SLC67A1 SLC7A5 SLN SLPI SMAGP SOX11 SOX9 SPINK2 SPINK5 SPOCK2 SPRR1B SPRR2B STC2 STK26 SUB1 SVEP1 SYBU TBC1D9 TCF4 TFRC
THBS2 THBS4 TM4SF1 TMC5 TMEM100 TMEM267 TMEM45A TMPRSS11D TRPS1 TSC22D3 TSPAN1 TSPAN13 TUBB6 UCHL1 VASH1 VPREB3 VTCN1 XYLT1 YME1L1 ZIC1 ZNF365 ZNF423

Gene set: Vesamicol
